Organism: Homo sapiens
Source: Enrichr library HDSigDB Human 2021
Set type: gene signatures collected for Huntington's disease research
Resource: https://www.hdinhd.org/

Genes (230):
AARS1, ABCC5, ABHD3, ACO2, ACSL6, ACYP2, ADK, ADSL, ADSS1, AHI1, ANP32B, APCDD1, APLP2, ARHGEF28, ARMH4, ASAH2, ASB13, ATF4, ATP6AP2, ATXN2, ATXN7L3B, AUH, AZI2, BCAN, BCAT1,
BCKDHB, BCL2L2, BPNT2, BTBD3, CACNG4, CADM4, CALD1, CAP2, CAPN2, CAPZA1, CD99L2, CDC50A, CDCA4, CDV3, CELF4, CEND1, CFL2, CHCHD10, CHCHD7, CHPT1, CKS2, CLCN3, CLNK, CLSTN3, CLTB,
CNR1, COL14A1, COX15, CPEB3, CPLX1, CTSB, CTSL, CTSV, CXCL14, CYB5R3, DEXI, DIO2, DNAJC27, DNLZ, DYNLL2, E2F6, ECHS1, ENO2, ENPP5, EPHB6, ESRRA, ETFA, ETNK1, FAM174B, FBXO28,
FBXO33, FGF1, FGF12, FGF18, FGF9, FHDC1, FLII, FLT3, FMO1, FNDC4, FXYD5, FXYD6, FXYD6P3, GAS6, GLRX, GMNN, GNAZ, GOLGA7, GOLPH3, GPD2, GSTT1, HABP4, HADHB, HAPLN1, HCN1,
HHATL, HIBADH, HIBCH, HIGD1A, HIVEP1, HTR3A, HUWE1, IDNK, ISCA2, ITIH5, KCNAB3, KCNMA1, KCTD12, KCTD9, KGD4, KLF16, LGMN, LIMD2, LIMK1, LMBRD1, LPGAT1, LUZP1, LYNX1, LYNX1-SLURP2, MCRIP2,
MKKS, MPP3, MRPL48, NDUFAF4, NDUFAF5, NDUFS2, NEFH, NEFL, NF2, NFYA, NISCH, NPAS1, NRSN1, NSMF, NTM, NUDT4, ODC1, OXNAD1, P2RX4, PAGR1, PAK1, PC, PCDHA1, PCDHA10, PCDHA11,
PCDHA13, PCDHA2, PCDHA3, PCDHA4, PCDHA5, PCDHA6, PCDHA7, PCDHA8, PCDHA9, PCDHAC1, PCDHAC2, PCID2, PCYT1A, PEX5, PIP4P2, PIP5K1B, PIP5KL1, POLR3C, PPARGC1A, PPIF, PPP1CC, PPT1, PRAF2, PTPRU, PVALB,
RAB11FIP5, RAB3GAP2, RABEPK, RANGRF, RETREG1, RGS10, RNF227, RPRM, RWDD4, SACM1L, SAT1, SCP2, SEC22B, SEC62, SFPQ, SH3GL3, SIRT3, SLBP, SLC19A2, SLC20A1, SLC25A33, SLC25A39, SLC25A5, SLC35F6, SLC38A2,
SLC39A6, SLC6A8, SLN, SNAPIN, SNCG, SPECC1, STAC2, STOML2, SYNJ2, SYT2, TAC3, TGFBI, TIMM8A, TMEM135, TMEM50B, TMPO, TMX2, TPGS2, TPM3, TRIM62, TRPT1, UBLCP1, UCHL5, UFM1, UFSP2,
UGCG, VAMP1, VAMP7, VIP, WNT5A

Gene list: Hippocampal (Sst+) And Cingulate (Pvalb+) Interneuron, Somatosensory (Layer 5) Pyramidal Neuron Gene Module PMID19638972
Study: PMID:19638972
